Organism: Mus musculus (genes given as human orthologs)
Source: ChEA3 benchmark signatures
Content: genes that go up after a single transcription factor is knocked out, knocked down or overexpressed (GEO study)

Genes (210):
AARS1 ACAT2 ACTG2 ACTR3 AKAP12 ALDOA ANKRD1 ANLN ANP32B ANXA3 ASNS ATF4 ATP5F1B ATP5F1C ATP5PO ATP6V0C C1QBP CACYBP CALM1 CALR CALU CANX CCN4 CCT2 CCT5
CCT6A CDH11 CHCHD2 CIAPIN1 CKS1B CLIC1 CLTA CNIH1 COL4A1 COL4A2 CRABP1 CSRP2 CTH CTSL CYB5R1 DBI DDIT3 DDX1 DDX39A DDX3X DHX15 EEF1B2 EEF1G EFEMP1 EIF1
EIF2S2 EIF3C EIF3F EIF3I EIF4A1 EIF4EBP1 EIF5 EIF5A F2R FABP5 FADS1 FASN FDPS FKBP3 FLNA FLNB GAPDH GASK1B GDI2 GHITM GLRX3 GNL3 H19 H2AZ1 HMGCS1
HMGN1 HSP90AB1 HSP90B1 HSPA5 HSPA8 HSPA9 HSPD1 HTRA1 IARS1 IDH1 IDI1 IFRD1 IGF2 IGFBP2 KPNA2 LARS1 LASP1 LDHA LSM5 MANF MDH1 METTL9 MIF MORF4L1 MRPL12
MRTO4 MSMO1 MTHFD2 MYL12A NACA NAP1L1 NARS1 NDUFA12 NDUFC2 NGDN NPM1 NSDHL NUDC ODC1 OXCT1 PAWR PDGFRB PFDN6 PGAM1 PGK1 PHF10 PHGDH PICALM PLAC8 PLOD2
PLS3 POP4 POSTN PRMT1 PSAT1 PSMB4 PSMC4 PSMD8 PSPH RAN RARS1 RBM17 RBM3 RBMXL1 RPGRIP1 RPL10A RPL11 RPL13 RPL13A RPL14 RPL17 RPL21 RPL24 RPL27 RPL35
RPL35A RPL36AL RPL4 RPL7 RPL7A RPL8 RPLP0 RPLP2 RPN1 RPS10 RPS11 RPS12 RPS13 RPS15A RPS2 RPS20 RPS24 RPS27A RPS4X RPS5 RPS7 RPS9 RWDD1 S100A10 SARS1
SCPEP1 SERPINF1 SERPINH1 SET SHMT2 SLC20A1 SLC25A3 SLC38A2 SLC3A2 SLC7A5 SNHG6 SNRPE SNRPG SOX11 SPCS3 SQLE SQSTM1 SRM STIP1 TARS1 TENM3 TKT TMEM126A TNMD TOMM20
TPI1 TUBA1A TUBB2B UBA2 UBC VIM XPOT YBX1 YBX3 YWHAQ

Experiment: E2F4 KO MOUSE GSE11039 CREEDSID GENE 1167 UP
